Organism: Homo sapiens
Source: CM4AI KOLF21J CRISPRi Gene Perturbation Atlas, Harmonizome

Up-regulated genes (211):
A3GALT2, AARS1, ACKR5, ACTL10, ACTN4, ACYP2, ADAD2, AGAP2, AGR2, AIPL1, ANKRD61, APLNR, APOB, APOBEC3G, ARPC5, ATRIP, BEX4, BIVM, C15orf61, C7, CABCOCO1, CACNA2D4, CAPN11, CASQ1, CATIP,
CBLIF, CCDC187, CCDC198, CCDC70, CCL27, CCN3, CCR4, CCR7, CD28, CDKN2B, CELA3B, CFAP54, CFDP1, CISH, CMTM5, CNNM2, CNR1, COL9A3, COMP, COX7B2, CPZ, CRIP1, CXCR5, CYP17A1, DCT,
DDI1, DEDD, DKK1, DNAH8, DNASE1L3, DPPA3, DRD5, DUOX2, DUSP8, DYNAP, EHF, ELAVL3, EMC2, EPPIN, ETV3, EXOC3L4, FABP3, FAM240C, FITM1, FNDC9, FPR2, FRMD4B, GABRR2, GARIN5B, GATA1,
GBA3, GFRA4, GFY, GIMAP2, GJA4, GLYATL3, GNA13, GNGT2, GOLGA6L4, GPLD1, GPR35, GPR50, GRIK1, GRWD1, GSC, GSTA1, GTSF1, H3C13, HAVCR1, HCRTR2, HKDC1, HMBOX1, HMX3, HRH1, HSF4,
IFNK, IFT122, IFT80, IHO1, IL1R2, IL21R, IZUMO4, KCNA1, KDM2B, KHDC3L, KLHL6, KNG1, LARP4, LCN1, LGALS7B, LRRC15, LRRC3C, LRRC61, LRRK2, MFAP5, MOCOS, MT1B, MT3, MYL10, MYO1F,
NCCRP1, NIPAL4, NOL7, NOTO, NR1I3, NT5E, NTSR2, NYAP2, OBI1, OR10A2, OR2A1, OR5A1, OR8D4, OSTN, P2RY2, PAX3, PCDHB1, PCDHB11, PDK4, PDYN, PERM1, PGAM2, PGR, PLA1A, POLR1H,
POTEI, PPP1R3G, PPP1R7, PRG2, PROP1, PRR35, PTN, PTX3, PXT1, RAB36, REELD1, RETNLB, RGSL1, SAA2, SCLY, SCN10A, SCNN1D, SEPTIN14, SERPINA11, SERPINB8, SETD9, SIX2, SLC22A10, SLC25A3, SLC4A1,
SLC4A10, SLC6A18, SLCO2B1, SLIT1, SORBS2, SOSTDC1, SPATA22, SPATA9, SSTR1, STRA8, SYTL4, TAF9B, TBC1D28, TBXA2R, TEX12, TEX19, TEX48, TFPI, TM4SF1, TMEM132D, TMEM272, TNC, TNIP2, TOMM20L, TPH1,
TUBAL3, UBE2U, UNC13C, VEGFD, VIRMA, ZCCHC18, ZDHHC13, ZFP36L1, ZFYVE21, ZNF142, ZNF165

Silenced gene: OSER1
